Organism: Rattus norvegicus
Source: Enrichr library DrugMatrix
Set type: genes differentially expressed in rat or human cells and tissues after a compound
Resource: https://ntp.niehs.nih.gov/drugmatrix/

Up-regulated or higher (297):
Prxl2b, Irak1, RGD1564906, Atp6ap2, Urod, Btbd2, Alad, Copz1, Avpr1a, Apoa1, Lamp1, Mgst1, Gcgr, Oaf, Rps10, Trappc1, Rpsa, Urah, Maob, Ptgis, Mrps16, Psmc4, Adh1c, Upb1, Taldo1,
Etf1, Asgr2, Ip6k1, Ndufaf8, Fmc1, Hsd17b2, Mvk, Guk1, Bsg, Fbxw5, Prodh1, Hmga2, Rnf128, Eif2s1, Cp, Slc48a1, Atp9b, Comt, Atp5mc1, Cyp2c6, Ethe1, Slc22a18, Tmem223, Tpsb2, Jtb,
Scarb1, Abcb11, Rpl12, Ninj1, Wbp1l, Tnf, Plpp3, Rtcb, Rps15, Reep6, Khk, C1qb, Akr1a1, Gsap, Gsta3, Bap1, Dhrs3, Ak3, Apoe, Trim28, Pold4, Itih4, Nipsnap1, Hprt1, Plbd2,
Cisd3, Marf1, Tmem176a, Pgk1, Tle5, Cyb5a, Atp5f1c, Slc39a4, Pon1, Hdac1, Rnaset2, Kdelr1, Nit1, Cyp3a18, Cabp1, Lamtor2, Sgta, Diaph1, Mterf4, Rab11a, Hadh, Ccs, Mtarc1, Clta, Cops9,
Ca5a, Cuta, Nit2, Nop53, Atp5po, Lrp1, Sec11a, Prdx1, Cyp3a23-3a1, Sft2d2, Ctsh, Isoc2b, C1qa, Sdhb, Pitpnb, Serpina10, Acaa1b, Nqo1, Acox2, Scamp4, Oxa1l, Use1, C3, Cyp2f4, Fmo5,
Tomm22, Fam98a, Ephx2, Clu, Ephx1, Rnd2, Kcna2, Myh9, Selenbp1, Acads, Pfkfb1, Pbld1, Adh4, Klc4, Acadl, Serpina3m, Xylb, Zdhhc16, Tmem97, Psmd3, Slc25a10, RGD1561181, Serping1, Mlycd, Galnt2,
Aspg, Cela1, Nherf1, Ang, F5, Cd302, C5h1orf50, Pmpca, Tpcn1, Atp5f1d, Cyp2a2, Cdh1, Nr1h3, Pigr, UGT1A6, Gamt, Pxmp4, Ncln, Gstt3, Ncaph2, Vtn, Eef2, Bckdhb, Stat3, Pgam1,
Aox1, Akap8l, Raly, Ldhd, Eci3, Tmem205, Stmp1, Ghdc, Arf5, Ebpl, Mtarc2, Haao, Atp5mc2, Psmc2, Azgp1, Lman1, Rab38, Tmem98, Gsta2, Slco2b1, Ndufa10l1, Cyp2e1, Hacl1, Zeb1, Decr1,
Jagn1, Tst, Pebp1, Pgap2, Bri3, Msrb2, Cd14, Ndufa3, Cops4, Acaa2, Selenow, Ndufs7, Naxe, Stard10, Fads1, Furin, Cox19, Ndufv2, Nme3, Lias, Nme1, LOC679725, Tmed9, Rack1, Rex1bd,
Dynll2, Pxmp2, Mpp1, Hpn, Akr7a3, Macrod1, Abcc6, Mpst, Smpd1, Tcea3, Cdip1, Abtb1, Tmem134, Trappc6a, Eif3g, Dus1l, Plec, Pabir1, Slc22a7, Dnajc3, Glyatl2, Ftcd, Emc3, Abcb6, Gabarap,
Slc25a30, Osgin1, Npepl1, Sds, Rpl10a, Pck1, Ndufa5, Proc, Ndufb8, Rexo2, Mat1a, Gne, Aifm1, Lhpp, Cmtr1, Dhrs1, Carhsp1, Creg1, Acp2, Psme2, Mif, Acadvl, Plcg1, Chst10, Tln1,
Gpat4, Slc22a1, Psmb3, Stt3b, RGD1309362, Capn15, Perp, Cyp4f6, Rpl10, Slc37a4, Cd74, Pah, Cog2, Ttn, Npc2, Psme1, Psmb7, Cxcl9, Cyp1a2, Anapc5, Farp2, Ddc

Down-regulated or lower (303):
Acadm Acly Acox1 Acsl1 Acta2 Adora3 Adtrp Agxt2 Ahcy Akr1c14 Akr1d1 Alas2 Alb Aldh3a2 Aldh6a1 Ankrd13c Anp32e Apcs Apoa2 Arl6ip5 Asgr1 Tat Atf3 Atp1b1 Atp5f1a
Atp5mc3 Atp5pb Baat Babam2 Bcap31 Bkgd Btf3 Btg2 Bzw1 C17h6orf62-ps1 C18h18orf32 C4bpa C4bpb C5h1orf210 C9 Ca3 Canx Cavin3 Ccdc47 Ccdc80 Ccl6 Cd1d1 Cd63 Cdc42 Cdc50a
Cdh17 Cdo1 Cept1 Ces1c CES5 Cfi Cideb Cisd1 Clec4f Clk4 Clpx Cmbl Cox14 Cox7b Cpb2 Creld2 Crem Crot Cth Ctsc Ctsf Cxxc5 Cyp2c11 Cyp2c22 Cyp3a9
Cyp7a1 Dab2ip Depp1 Dhtkd1 Dnajc15 Dpys Dstn Dusp11 Dynlt3 Ebp Eef1b2 Egfr Ehhadh Eif5 Enc1 Erlin1 Erp29 F10 Fabp1 Fam162a Fasn Fcna Fetub Fgf9 Flna
Fmo1 Fth1 G0s2 G6pc1 Gadd45gip1 Gars1 Gbe1 Gc Gck Gckr Gldc Glod5 Glul Gys2 H1f0 Hacd2 Hadhb Hal Hao2 Havcr1 Herpud1 Hibadh Hikeshi Hnrnpk Hnrnpm
Hp Hsd17b6 HSD3B Hspa5 Hspa8 Hspe1 Ibsp Icam1 Ier2 Insig2 Isca2 Itih3 Ivns1abp Jun Kctd6 Kdelr2 Klf6 Kynu Lage3 Lamtor1 Laptm4b Lcat Ldha Ldhal1 LOC100125365
LOC120101643 LOC120102456 LOC366772 LOC685548 Lypla2 Mal2 Manf Map2k5 Mbl1 Mfsd2a Mogs Mpc1 Mrpl15 Mrpl16 Mrpl28 Mrpl41 Mrps25 Mrps5 Mrps7 Msrb1 Mtor Ndufb5 Nedd4 Nfe2l2 Nlgn2
Nomo1 Notch2 Npm1 Nptxr Nrep Nsdhl Nupr1 Orm1 Otc P2ry2 P4hb Park7 Pcbp1 Pdia3 Pdia4 Pdia5 Pdk4 Pemt Pfdn5 Pgrmc2 Phb2 Plg Pmvk Pnrc1 Pc
Ppp1r3c Prdx4 Prodh2 Prph Psma6 Psmb4 Ran Rarres2 Rbis RGD1563521 RGD1565157 RGD1565889 Rida Rnase4 Rnf10 Rpl23 Rpl32 Rpl35a Rpl6 Rps11 Rps17 Rps20 Rps6 Rps8 Rraga
S100a16 Sar1b Sc5d Sdf2l1 Sec11c Sec22b Secisbp2l Selenof Selenop Sephs2 Serbp1 Serpina3c Serpina3n Serpind1 Sert1 Shfl Slc10a1 Slc16a1 Slc25a25 Slc27a2 Slc2a2 Slc34a2 Slco1a1 Smad5 Smagp
Smim14 Snx3 Sorbs2 Sparc Spcs3 Spp2 Srd5a1 St3gal6 Stac3 Sub1 Suclg1 SULT1C1 Sult2a1 Sumo3 Swi5 Tacr1 Tagln2 Tarbp2 Tbca Tcp1 Tfrc Tgm2 Thada Timm23 Timm8a1
Tm4sf4 Tm9sf2 Tmbim6 Tmed2 Tmed7 Tmem135 Tmem150a Tmem256 Tmt1a Tob2 Tprg1l Tpt1 Tram1 Trir Tsc22d1 Tsku Tubb4b Txn1 Txnip Ube2b Ubl3 Ugp2 Ugt2b15 Uqcrh Vdac2
Wdr1 Wfdc2 Zfp36l1

Set: Nimetazepam-122 mg/kg in CMC-Rat-Liver-5d
